Hyoscyamine
Homo sapiens, Enrichr library LINCS L1000 Chem Pert Consensus Sigs

Set type: genes differentially expressed after treatment with a drug or compound
Resource: https://maayanlab.cloud/sigcom-lincs/#/Download

Up-regulated or higher (245):
TIMM9, RAMP1, TRIP13, OAS1, NT5E, RPS6KA1, TPX2, SPARC, IFIT3, PRAME, LSP1, LSM5, EIF1AY, IGFBP5, HSPA2, MX1, MXRA5, SLIRP, DIO2, DIO1, PLEKHB1, HSD17B2, PEG3, PDGFRA, SCGB2A1,
WWTR1, EIF5A, HNRNPL, OAS3, MUC5AC, COL3A1, A2M, LDB3, RPS4Y1, PLSCR3, TMEM223, ANPEP, APOD, CFH, NDUFS7, RAPGEF4, CDC20, IGHMBP2, UBTF, SNAI2, CCL2, IGF2BP3, PIK3CD, CLNS1A, RAB15,
SPHK1, ATAD2, CCNF, MMP11, GYG1, GATM, PLLP, ACTN1, ISG15, MCAM, DDX3Y, THBS1, MRPL15, PRKCA, CLEC2B, ITM2A, COL4A2, MRPS28, PBX3, ITGA6, TAX1BP3, TBX3, SPINK1, CHRNA9, TRAPPC3,
FRZB, TMEM259, RTN2, ZNF22, ARHGDIB, TMEM204, MME, FXYD5, IFITM2, SORD, LAMP5, ACTG2, POLE2, MIA, KRT14, NSG1, ANGPT2, MXRA7, HPRT1, MYBPC1, NXN, PLAU, BOP1, NID1, MRPS16,
WIPF1, COL16A1, COL15A1, IL17RB, KLK5, PLXNA2, AZGP1, LDHB, DHRS2, MSMB, LTBP4, CSRP1, USP18, IFI44L, NDUFAF3, HOXC10, DMD, S100A6, HSP90AA1, RPP40, S100A2, BAG2, ACTA2, HOXA10, COL9A3,
OAS2, G3BP1, AK4, HAT1, IFIT1, SLC12A1, PODXL, GIMAP6, STK10, OGN, GSTM3, MKNK1, ARHGEF6, MSN, ZW10, CALHM2, IFNG, KDM5D, ASPN, EIF2S3, SCUBE2, LDLRAD4, RHOC, LY6E, IFITM3,
SKP2, SFRP1, EMILIN1, MATN2, KRT5, PDZD2, ZFP36L2, LPAR6, IFI6, MRPL16, GRK5, FAM162A, THYN1, COL6A2, CPQ, CAVIN3, SMG9, EDNRA, CTSK, HOXA11, IFITM1, SPTBN1, CEACAM1, DUSP7, THY1,
DKK1, ANKRD11, TGFBR3, CCNA2, PGF, THBS2, PTP4A3, TGFB1I1, KIF20A, CD93, SMAD1, SH3TC1, GNAS, PLK1, ACAT1, NCAM1, POLR2I, MZT2A, CRABP1, TMEM131L, FABP5, ESD, NR3C1, BPHL, MB,
HERC6, KRT23, RORA, ECI2, XAF1, EPHB3, IFI27, RSAD2, ELK3, NDUFC1, RUNX1, NKX3-1, LGALS1, EDN3, SERPINA5, RTP4, USP9Y, PCOLCE2, NELL2, NCAPH, ISLR, NGRN, FLNA, MX2, TFF3,
PRPF31, HNMT, IDH2, ACAT2, NFIB, FAT1, SLC20A1, NMI, PSMB8, IFI44, TBCB, IFI16, SUV39H1, BACH2, FABP1, ATP5F1E, SOBP, SUCLG2, HERC5, PTGER3

Down-regulated or lower (243):
CST3, S100A7, S100A8, GPR183, NOTCH2NLA, NAGK, ID4, FOSB, SGK1, ATF3, HSPA1A, PTGS2, LCN2, GCNT3, ABCC3, GALNT7, ELL2, SLC1A1, CLIC4, RAB32, SLC3A1, ZNF160, C1QB, COL4A3, TES,
CD177, HECA, CCNG2, DST, DSE, GRN, SLC7A11, CD2AP, MCOLN1, PGD, DUSP10, PPL, PDIA3, ATP8A1, HLA-DMB, JAG1, HYOU1, ARFGAP3, EPS8, ST13, GPX3, RAB9A, PLEK, SERPINA1, CRISP3,
AKR1C1, MYO6, SELENOP, PAN2, NFE2L2, TMBIM4, BCAS2, EPCAM, CDK5RAP3, IRF8, FZD5, ICA1, CD1C, SLC39A8, MAP3K5, MPO, EREG, AGR2, FHL1, BTG2, CD163, RAD23B, SLC15A2, CYB5A, TSPAN12,
ALG13, ACKR3, TBC1D9, CDK11A, MS4A1, GLA, MET, OSBPL10, MS4A4A, SLC38A1, PILRB, AHSP, RNASE6, MARCKS, KHDRBS3, CPE, MFSD1, CPA3, PRKAR2B, CDH6, LILRA4, MS4A6A, TRIOBP, KAZN, ZSCAN18,
SEL1L3, SERINC1, KLF9, GALNT14, TARP, TPD52L1, RETREG2, TNC, S100A9, STUB1, CDR2L, ZFAND5, SLC1A3, LGMN, SCD5, TRIM16, CAMK2N1, NNMT, NEU1, TSC22D3, CTSA, VAMP8, CXCL9, ASNS, FTH1,
CLEC7A, QPCT, PSMF1, WDTC1, PRKACB, CXADR, CYBB, MS4A3, ZBTB18, SRGN, FUCA1, ESRP1, NR4A2, JOSD1, ST18, CNPY3, BCL11A, CEACAM6, MAP7, ADIRF, GPATCH8, KYNU, DNAJB6, VCAM1, AHR,
TOB1, CHMP4A, DNASE1L3, BIRC3, CTSL, GPC4, PDCD4, HDAC9, NR4A1, GULP1, GRB14, SELENBP1, DNAJB9, DDIT4, TCF7, CITED2, MNDA, WAC, NPDC1, ST6GALNAC5, ELANE, PERP, OPN3, AKAP9, TSPAN13,
TNFRSF11B, BLNK, CCNL1, SKAP2, CNPPD1, BEX1, DEPTOR, RNASE2, PHACTR2, CAV2, TMOD1, SSBP2, FAM13A, YPEL5, RUFY3, P3H2, PLCB3, TFEC, S100A12, PER1, LY86, LYZ, PLXNB2, CCR7, EAF2,
ALDH2, EXPH5, SLC38A2, NAMPT, AKR1C2, ADAM28, ACKR1, CD36, G6PD, GCH1, ADAMTS1, HMOX1, CLU, CDKN1A, CCL19, HSPA4, TSPAN7, ATP8B1, PSAP, VWF, DUSP5, BANK1, PNRC1, ATP2B1, FBXO28,
TSC22D1, YME1L1, FBXO11, CSTA, FBXW12, USO1, KRT19, SLC25A14, CA2, IDO1, SLPI, TENT5A, HERPUD1, PRG2, CD69, SLC34A2, HBB, BAG6
